LONRF1
Homo sapiens, CM4AI KOLF21J CRISPRi Gene Perturbation Atlas, Harmonizome

Up-regulated genes (216):
ABCA10 ADCK5 ADIRF ALG10B ALKAL1 ANKH ANKLE1 ANKRD2 ANKS4B AOC1 AQR ARL13A ARX ASB12 ATG9B BAHCC1 BCO1 BTG4 C3AR1 C5AR2 CCDC175 CCL5 CD86 CDH22 CDHR4
CHRNB3 COLEC10 COPS2 CSDC2 CSF1 CTXN2 CYP2A6 CYP2E1 DHRS2 DLX3 DMBX1 DNAH12 DSG1 DSG3 DUSP29 EDN1 ELOVL3 ETV3L FAM131C FAM162A FAM167A FAM209B FAM81B FCMR FLOT1
FNDC9 FRMD1 FSHR FUT3 FYCO1 GABRD GJB1 GJB3 GJE1 GLOD4 GMEB1 GNGT2 GOLGA8R GP1BB GPR26 GPR50 GPRC5D GRAP2 GREM1 GSG1L2 GSTA2 GSTM5 GUCY2D H2BC1 HAVCR1
HBA2 HCRTR1 HEATR9 HEPACAM HES7 HHLA2 ICAM5 IFI35 IL4I1 INAFM1 IPO13 ITGAD ITGB2 ITK KATNIP KCNA5 KCNIP3 KCNJ9 KCNK15 KLF1 KLHL1 KLHL41 KYNU LBX2 LOC114841035
LONRF3 LRRC63 LRRD1 LTB LY6L MAB21L2 MAGEB2 MAP3K6 MARCHF5 MB MBLAC1 MORN5 MPPED1 MUC22 MYH13 NANOS2 NBPF20 NDST4 NELL1 NEU4 NKPD1 NKX3-1 NLRP3 NOX3 NPBWR1
ODF4 OPRK1 OR2AG2 OR4D1 OR6F1 ORM2 OTOF PADI4 PAG1 PATE4 PCDHB13 PCDHGA2 PCDHGA4 PCED1A PDZD9 PEAR1 PFDN5 PKHD1L1 PKP1 PLA1A PLCL1 PNLDC1 PNLIPRP1 POTEJ PRELP
PRR35 PRSS27 PSORS1C1 PURG RASL10A RAX RECQL4 REELD1 RHCG RNASET2 RPEL1 RSPH10B S1PR5 SBK3 SEPTIN12 SERPINA11 SFRP5 SH2D4B SIKE1 SKA3 SLC22A10 SLC2A5 SLC30A2 SLC30A4 SLC32A1
SLC37A2 SLC46A3 SLC6A13 SLC6A3 SLC6A7 SLCO1C1 SMIM12 SNORC SNRPG SPMIP11 SSTR5 STAP1 SYTL5 TBC1D9 TDRD6 TG TMEM52B TMEM9 TMPRSS15 TNFSF15 TPI1 TRIM34 TRIM71 TRPM1 TSPAN32
TTC36 TXNDC17 UCP3 UPK1B VEGFD VPS28 VWA3B WDR93 WSCD2 ZAR1 ZBTB44 ZNF439 ZNF446 ZNF518A ZNF804B ZNF831
